Set: Pyridoxine_SW 900
Species: Homo sapiens
Database: Harmonizome dataset Tahoe Therapeutics Tahoe 100M Perturbation Atlas
Description: Pyridoxine perturbation in SW 900 cell line (Tahoe Therapeutics)
Set type: drug perturbation
Association: gene-drug perturbation associations by differential expression of gene following drug perturbation
Measurement: gene expression by RNA-seq

Increased expression (100):
NAMPT, HIF1A, PLOD2, P4HA1, ELL2, GPCPD1, CD109, AHR, TXNIP, OGA, CANX, ITGA2, RICTOR, HSPA5, RBPJ, ERRFI1, ANKRD28, OSMR, SMAD3, WAC, RNF145, SPTBN1, NPM1, LIFR, FAM13A,
IL6ST, CAB39, FNDC3B, NEK7, NRIP1, PTGS2, RAB8B, TENT2, LCORL, SUCO, MCTP2, KMT2C, GOLGA4, WWTR1, B4GALT5, CDC73, AHNAK, RNF24, NIPBL, PPFIBP1, ZNF292, ARRDC3, UBR5, RUNX2, DENND5B,
HELZ, KDM3A, PJA2, SEC23A, EGLN1, SOD2, MAP3K5, ZC3H11A, YWHAZ, RB1CC1, ZNRF1, MAP4K4, BHLHE40, PELI1, RAD21, PELO, ZFR, USP12, FNBP1, DHX15, CRIM1, PRRC2C, PRELID2, MAP3K2, RBM39,
APP, TM9SF3, CD44, EPS8, PPP1CB, WDR26, QKI, EREG, SNX13, PPP2R2A, PTPN14, NPEPPS, FOXO3, FBXO32, FAT1, MAP3K9, ADD3, HNRNPU, ZNF638, FBXW11, UGCG, NUP58, ARHGAP5, VAPA, LAMC1

Decreased expression (100):
- NRG1 (neuregulin 1)
- IFI27 (interferon alpha inducible protein 27)
- TMSB10 (thymosin beta 10)
- FN1 (fibronectin 1)
- CYP1B1 (cytochrome P450 family 1 subfamily B member 1)
- VCL (vinculin)
- HSP90AA1 (heat shock protein 90 alpha family class A member 1)
- HLA-B (major histocompatibility complex, class I, B)
- P4HB (prolyl 4-hydroxylase subunit beta)
- ZFP36L1 (ZFP36 like 1 zinc finger CCCH-type)
- PTMA (prothymosin alpha)
- S100A6 (S100 calcium binding protein A6)
- HMGA2 (high mobility group AT-hook 2)
- SQSTM1 (sequestosome 1)
- LOC102724023 (glutamine amidotransferase class 1 domain containing 3B)
- FTL (ferritin light chain)
- POTEF (POTE ankyrin domain family member F)
- ZC3HAV1 (zinc finger CCCH-type containing, antiviral 1)
- MAP1B (microtubule associated protein 1B)
- EXT1 (exostosin glycosyltransferase 1)
- PHLDA1 (pleckstrin homology like domain family A member 1)
- HMGA1 (high mobility group AT-hook 1)
- ENO2 (enolase 2)
- NTN4 (netrin 4)
- KCNQ5 (potassium voltage-gated channel subfamily Q member 5)
- VIM (vimentin)
- SYT1 (synaptotagmin 1)
- STC2 (stanniocalcin 2)
- AEBP2 (AE binding protein 2)
- EGR1 (early growth response 1)
- ACTG1 (actin gamma 1)
- PLCB1 (phospholipase C beta 1)
- IFI6 (interferon alpha inducible protein 6)
- KCNMA1 (potassium calcium-activated channel subfamily M alpha 1)
- SOX4 (SRY-box transcription factor 4)
- INTS6 (integrator complex subunit 6)
- SCD (stearoyl-CoA desaturase)
- SOX5 (SRY-box transcription factor 5)
- GRB10 (growth factor receptor bound protein 10)
- RABGEF1 (RAB guanine nucleotide exchange factor 1)
- ZSWIM6 (zinc finger SWIM-type containing 6)
- MCL1 (MCL1 apoptosis regulator, BCL2 family member)
- MRPS6 (mitochondrial ribosomal protein S6)
- LY6E (lymphocyte antigen 6 family member E)
- HLA-A (major histocompatibility complex, class I, A)
- GLIS3 (GLIS family zinc finger 3)
- TPI1 (triosephosphate isomerase 1)
- PDLIM5 (PDZ and LIM domain 5)
- GAPDH (glyceraldehyde-3-phosphate dehydrogenase)
- PLIN2 (perilipin 2)
- LMNA (lamin A/C)
- GPATCH2L (G-patch domain containing 2 like)
- RPL31 (ribosomal protein L31)
- PKM (pyruvate kinase M1/2)
- B2M (beta-2-microglobulin)
- TPT1 (tumor protein, translationally-controlled 1)
- PRH1 (proline rich protein HaeIII subfamily 1)
- RACK1 (receptor for activated C kinase 1)
- DSTN (destrin, actin depolymerizing factor)
- RPS21 (ribosomal protein S21)
- SLC35F3 (solute carrier family 35 member F3)
- ZBTB20 (zinc finger and BTB domain containing 20)
- ABL2 (ABL proto-oncogene 2, non-receptor tyrosine kinase)
- TTC28 (tetratricopeptide repeat domain 28)
- TPM4 (tropomyosin 4)
- CTSD (cathepsin D)
- KLHL5 (kelch like family member 5)
- KRT81 (keratin 81)
- RNF213 (ring finger protein 213)
- SFTPA2 (surfactant protein A2)
- HM13 (histocompatibility minor 13)
- RAD51B (RAD51 paralog B)
- EIF2AK2 (eukaryotic translation initiation factor 2 alpha kinase 2)
- RAB7A (RAB7A, member RAS oncogene family)
- NUCKS1 (nuclear casein kinase and cyclin dependent kinase substrate 1)
- RASAL2 (RAS protein activator like 2)
- IGFBP5 (insulin like growth factor binding protein 5)
- RPL9 (ribosomal protein L9)
- HSPB1 (heat shock protein family B (small) member 1)
- TUBA1B (tubulin alpha 1b)
- SLC16A3 (solute carrier family 16 member 3)
- S100A9 (S100 calcium binding protein A9)
- IFI44L (interferon induced protein 44 like)
- BICD1 (BICD cargo adaptor 1)
- STAT1 (signal transducer and activator of transcription 1)
- GNB1 (G protein subunit beta 1)
- SLC38A2 (solute carrier family 38 member 2)
- TTC19 (tetratricopeptide repeat domain 19)
- YWHAB (tyrosine 3-monooxygenase/tryptophan 5-monooxygenase activation protein beta)
- NALF1 (NALCN channel auxiliary factor 1)
- TENM4 (teneurin transmembrane protein 4)
- NHS (NHS actin remodeling regulator)
- PFN1 (profilin 1)
- TMBIM6 (transmembrane BAX inhibitor motif containing 6)
- LRMDA (leucine rich melanocyte differentiation associated)
- CCND1 (cyclin D1)
- RPS24 (ribosomal protein S24)
- RABGAP1L (RAB GTPase activating protein 1 like)
- TGFB1 (transforming growth factor beta 1)
- TIMP1 (TIMP metallopeptidase inhibitor 1)
